Organism: Homo sapiens
Source: Harmonizome dataset Tahoe Therapeutics Tahoe 100M Perturbation Atlas
Set type: drug perturbation
Association: gene-drug perturbation associations by differential expression of gene following drug perturbation
Measurement: gene expression by RNA-seq

Increased expression (100):
- MYH9 (myosin heavy chain 9)
- HSP90B1 (heat shock protein 90 beta family member 1)
- LAMC2 (laminin subunit gamma 2)
- PLEC (plectin)
- LAMB3 (laminin subunit beta 3)
- HSPA5 (heat shock protein family A (Hsp70) member 5)
- DSPP (dentin sialophosphoprotein)
- HSP90AB1 (heat shock protein 90 alpha family class B member 1)
- DCBLD2 (discoidin, CUB and LCCL domain containing 2)
- HNRNPA2B1 (heterogeneous nuclear ribonucleoprotein A2/B1)
- HSPA8 (heat shock protein family A (Hsp70) member 8)
- SAMD4A (sterile alpha motif domain containing 4A)
- MSN (moesin)
- AHNAK (AHNAK nucleoprotein)
- HIVEP2 (HIVEP zinc finger 2)
- HMGB2 (high mobility group box 2)
- NAMPT (nicotinamide phosphoribosyltransferase)
- PPP1R15A (protein phosphatase 1 regulatory subunit 15A)
- ELL2 (elongation factor for RNA polymerase II 2)
- LAMC1 (laminin subunit gamma 1)
- RPS2 (ribosomal protein S2)
- SPTBN1 (spectrin beta, non-erythrocytic 1)
- CTNNB1 (catenin beta 1)
- MYO5B (myosin VB)
- NPM1 (nucleophosmin 1)
- SPTAN1 (spectrin alpha, non-erythrocytic 1)
- TOP2A (DNA topoisomerase II alpha)
- HNRNPA1 (heterogeneous nuclear ribonucleoprotein A1)
- TACSTD2 (tumor associated calcium signal transducer 2)
- PABPC1 (poly(A) binding protein cytoplasmic 1)
- SDC4 (syndecan 4)
- RPL3 (ribosomal protein L3)
- SMAD3 (SMAD family member 3)
- ASPH (aspartate beta-hydroxylase)
- MAP4K4 (mitogen-activated protein kinase kinase kinase kinase 4)
- DST (dystonin)
- APLP2 (amyloid beta precursor like protein 2)
- FHIT (fragile histidine triad diadenosine triphosphatase)
- HNRNPH1 (heterogeneous nuclear ribonucleoprotein H1)
- AFDN (afadin, adherens junction formation factor)
- ITGB1 (integrin subunit beta 1)
- NAV2 (neuron navigator 2)
- EEF1A1 (eukaryotic translation elongation factor 1 alpha 1)
- CALM2 (calmodulin 2)
- ITGA2 (integrin subunit alpha 2)
- TPM3 (tropomyosin 3)
- DYNC1H1 (dynein cytoplasmic 1 heavy chain 1)
- ERRFI1 (ERBB receptor feedback inhibitor 1)
- APP (amyloid beta precursor protein)
- TNIP1 (TNFAIP3 interacting protein 1)
- ABTB2 (ankyrin repeat and BTB domain containing 2)
- MYL6 (myosin light chain 6)
- KIAA1217 (KIAA1217)
- FXR1 (FMR1 autosomal homolog 1)
- ASAP1 (ArfGAP with SH3 domain, ankyrin repeat and PH domain 1)
- PLOD2 (procollagen-lysine,2-oxoglutarate 5-dioxygenase 2)
- RAD21 (RAD21 cohesin complex component)
- NFKBIZ (NFKB inhibitor zeta)
- INTS6 (integrator complex subunit 6)
- BRD2 (bromodomain containing 2)
- ALCAM (activated leukocyte cell adhesion molecule)
- ATP2B1 (ATPase plasma membrane Ca2+ transporting 1)
- NR3C1 (nuclear receptor subfamily 3 group C member 1)
- NAP1L1 (nucleosome assembly protein 1 like 1)
- NFE2L1 (NFE2 like bZIP transcription factor 1)
- ANO6 (anoctamin 6)
- NABP1 (nucleic acid binding protein 1)
- MAST4 (microtubule associated serine/threonine kinase family member 4)
- NUMA1 (nuclear mitotic apparatus protein 1)
- KLF7 (KLF transcription factor 7)
- HYOU1 (hypoxia up-regulated 1)
- RPSA (ribosomal protein SA)
- SFPQ (splicing factor proline and glutamine rich)
- EGFR (epidermal growth factor receptor)
- ZBTB38 (zinc finger and BTB domain containing 38)
- KTN1 (kinectin 1)
- BIRC3 (baculoviral IAP repeat containing 3)
- AHNAK2 (AHNAK nucleoprotein 2)
- SGMS2 (sphingomyelin synthase 2)
- PCM1 (pericentriolar material 1)
- CD44 (CD44 molecule (IN blood group))
- EHBP1L1 (EH domain binding protein 1 like 1)
- NFKB1 (nuclear factor kappa B subunit 1)
- CKAP5 (cytoskeleton associated protein 5)
- DSCAM (DS cell adhesion molecule)
- HUWE1 (HECT, UBA and WWE domain containing E3 ubiquitin protein ligase 1)
- STEAP4 (STEAP4 metalloreductase)
- FLNA (filamin A)
- SEPTIN9 (septin 9)
- SLC38A2 (solute carrier family 38 member 2)
- AHR (aryl hydrocarbon receptor)
- ATP1B1 (ATPase Na+/K+ transporting subunit beta 1)
- CENPF (centromere protein F)
- DNAJC5 (DnaJ heat shock protein family (Hsp40) member C5)
- CHD4 (chromodomain helicase DNA binding protein 4)
- CXCL8 (C-X-C motif chemokine ligand 8)
- STAT1 (signal transducer and activator of transcription 1)
- ANXA5 (annexin A5)
- USP9X (ubiquitin specific peptidase 9 X-linked)
- RYBP (RING1 and YY1 binding protein)

Decreased expression (100):
- GAPDH (glyceraldehyde-3-phosphate dehydrogenase)
- TMSB10 (thymosin beta 10)
- FTL (ferritin light chain)
- PTMA (prothymosin alpha)
- POTEF (POTE ankyrin domain family member F)
- S100A6 (S100 calcium binding protein A6)
- ACTG1 (actin gamma 1)
- IFI27 (interferon alpha inducible protein 27)
- KRT7 (keratin 7)
- RPL35A (ribosomal protein L35a)
- LPP (LIM domain containing preferred translocation partner in lipoma)
- CCND1 (cyclin D1)
- UBC (ubiquitin C)
- ISG15 (ISG15 ubiquitin like modifier)
- RPS23 (ribosomal protein S23)
- RPLP1 (ribosomal protein lateral stalk subunit P1)
- TPT1 (tumor protein, translationally-controlled 1)
- HLA-B (major histocompatibility complex, class I, B)
- LIMCH1 (LIM and calponin homology domains 1)
- TPM4 (tropomyosin 4)
- CSTB (cystatin B)
- NPEPPS (aminopeptidase puromycin sensitive)
- IFI6 (interferon alpha inducible protein 6)
- TMEM165 (transmembrane protein 165)
- HSP90AA1 (heat shock protein 90 alpha family class A member 1)
- RPS13 (ribosomal protein S13)
- LDHA (lactate dehydrogenase A)
- HSPB1 (heat shock protein family B (small) member 1)
- FBXO32 (F-box protein 32)
- ITCH (itchy E3 ubiquitin protein ligase)
- S100A10 (S100 calcium binding protein A10)
- GOLGA4 (golgin A4)
- RPS29 (ribosomal protein S29)
- P4HA1 (prolyl 4-hydroxylase subunit alpha 1)
- HMGA1 (high mobility group AT-hook 1)
- IFITM1 (interferon induced transmembrane protein 1)
- HLA-A (major histocompatibility complex, class I, A)
- IFITM3 (interferon induced transmembrane protein 3)
- F3 (coagulation factor III, tissue factor)
- MDK (midkine)
- RPLP2 (ribosomal protein lateral stalk subunit P2)
- SOX4 (SRY-box transcription factor 4)
- ACBD3 (acyl-CoA binding domain containing 3)
- RPS24 (ribosomal protein S24)
- IGFBP3 (insulin like growth factor binding protein 3)
- VIM (vimentin)
- RPL8 (ribosomal protein L8)
- LY6E (lymphocyte antigen 6 family member E)
- GNAS (GNAS complex locus)
- RPS6 (ribosomal protein S6)
- FTH1 (ferritin heavy chain 1)
- RAB1A (RAB1A, member RAS oncogene family)
- RPL32 (ribosomal protein L32)
- H3-3B (H3.3 histone B)
- TM4SF1 (transmembrane 4 L six family member 1)
- CTSD (cathepsin D)
- RAB7A (RAB7A, member RAS oncogene family)
- RPL34 (ribosomal protein L34)
- UBE2H (ubiquitin conjugating enzyme E2 H)
- RPS25 (ribosomal protein S25)
- WASF2 (WASP family member 2)
- ARID4B (AT-rich interaction domain 4B)
- ERO1A (endoplasmic reticulum oxidoreductase 1 alpha)
- ENO2 (enolase 2)
- RPL15 (ribosomal protein L15)
- EPCAM (epithelial cell adhesion molecule)
- SEC31A (SEC31 homolog A, COPII component)
- AP3B1 (adaptor related protein complex 3 subunit beta 1)
- KMT2C (lysine methyltransferase 2C)
- RPS8 (ribosomal protein S8)
- RPL9 (ribosomal protein L9)
- SLC38A1 (solute carrier family 38 member 1)
- RAB11FIP1 (RAB11 family interacting protein 1)
- LGALS3 (galectin 3)
- P4HB (prolyl 4-hydroxylase subunit beta)
- GPRC5A (G protein-coupled receptor class C group 5 member A)
- MAP3K13 (mitogen-activated protein kinase kinase kinase 13)
- RPS21 (ribosomal protein S21)
- KDM5B (lysine demethylase 5B)
- TMEM263 (transmembrane protein 263)
- RPS16 (ribosomal protein S16)
- RPL28 (ribosomal protein L28)
- CNOT2 (CCR4-NOT transcription complex subunit 2)
- AKAP9 (A-kinase anchoring protein 9)
- GPBP1 (GC-rich promoter binding protein 1)
- RPL19 (ribosomal protein L19)
- NDRG1 (N-myc downstream regulated 1)
- KMT2E (lysine methyltransferase 2E (inactive))
- MBOAT2 (membrane bound glycerophospholipid O-acyltransferase 2)
- CD2AP (CD2 associated protein)
- RPS19 (ribosomal protein S19)
- RPS14 (ribosomal protein S14)
- RPL30 (ribosomal protein L30)
- RPL31 (ribosomal protein L31)
- RPL37 (ribosomal protein L37)
- YY1 (YY1 transcription factor)
- STRN3 (striatin 3)
- SEC24D (SEC24 homolog D, COPII component)
- RHOA (ras homolog family member A)
- RPL11 (ribosomal protein L11)

Set: Clonidine (hydrochloride)_NCI-H2347
Clonidine (hydrochloride) perturbation in NCI-H2347 cell line (Tahoe Therapeutics)
